Set: Cobicistat
Species: Homo sapiens
Database: Enrichr library LINCS L1000 Chem Pert Consensus Sigs
Set type: genes differentially expressed after treatment with a drug or compound
Resource: https://maayanlab.cloud/sigcom-lincs/#/Download

Up-regulated or higher (241):
CYP17A1 PDGFC LSM5 FST CTSC TMBIM1 FZD6 KIF14 TIMM9 IL1RAP IPO13 HAPLN1 RAD51AP1 IL1B DENND1B CHRDL1 MRPL20 THBS1 S100A4 EMP2 SPTSSA CCR2 GATM CXADR SERPINE2
SYBU DDX3Y HOMER2 RGS10 TOB1 RBP1 PSMA6 SLC38A1 BMPR1A IL10RA MRPL48 GPN3 MEA1 DEFB1 CD48 CRYAB TMEM100 RPS4Y1 EIF1AY MYRF RND2 BHLHE41 FOLR1 VCAN S100A9
CDC42 EVI2A PAK1 NQO1 ITM2C TNFRSF11B PID1 GNA15 S100A10 PLPPR1 FBLN1 C7 TMEM45A CD36 RECQL GOLT1B ASS1 THAP10 MS4A4A KCTD12 OGFRL1 KRT8 ARG2 AKR1C1 THBS2
TEK SH3GL3 FCER1A TNNT1 PLAAT3 MRPL13 THAP12 ITPR3 TMT1A SSR1 NCAM1 TCF21 FUT1 CD1B SPAG16 SLIT2 SLC3A1 CLIC1 AK4 SDC2 IL7R RBP4 S100A8 PYROXD1 CPVL
PFDN4 ADAM9 ANPEP BEX1 NPTX2 PDCD10 ARHGAP29 GTPBP8 CD4 UNC50 CNIH4 AZI2 MCUB ANOS1 NELFE CXCL14 PRDX4 DPP4 ALG5 PLLP PAK1IP1 CNPY3 PKP2 PPP1R1A HPGDS
P3H2 GRB7 BMP4 AMIGO2 SAC3D1 MXRA5 TPSAB1 SDC4 MSR1 GPC3 RPL26L1 THAP11 ST18 MT1G GREM1 NIT1 CDC14B EEF1E1 LGR4 TFPI2 MAOB VAMP8 LPAR2 VEGFA NDRG1
PCNA CPB1 PHLDA1 CDKN2C KDM5D TIMP2 IL6 LY86 PGC CLEC7A PSMA2 PLIN2 PTX3 ACAT2 NMU FHL1 ABCC3 CFD COMMD8 FADS1 HGF AHR ADGRL2 DHDDS TMEM14B
LPL GPR183 CADM1 IL17RB TPSB2 LEPROT CD1E MAOA ITGA4 SSBP2 SFRP1 SERPINH1 SAMSN1 ZFPM2 PTS SLC30A1 CHAC1 LPAR6 SLCO4A1 DHCR24 NOS3 WFS1 DSE MT1F MT1M
MT1X AKR1C2 KCNJ16 TXNDC9 KRT19 FGFR1 MT1E GPC1 CGRRF1 ALOX5 SPP1 VSIG4 KRT7 MSLN MOXD1 KRT18 MMP19 LAMA5 DPYSL2 LPAR1 TRPS1 DAP AAMDC PDZD2 MT1HL1
ADIRF LYRM4 TNFAIP8 FLRT3 SNRPG TIMP3 ANXA5 DKK1 GNAI1 SALL2 LRP8 TREM2 G0S2 UCP2 MT1H CARMIL1

Down-regulated or lower (239):
ABCA2, ABCA6, ABLIM1, ACTN1, ACTN4, ADD3, AHCYL1, ALCAM, ALDH1A1, ALDH1A2, ANKRD17, ANKRD27, ARG1, ARHGAP17, ATP8A1, BAZ2B, BMX, CAPN3, CAPNS1, CASC3, CASP10, CASP2, CCN2, CD27, CD40,
CD79A, CDC16, CEACAM1, CEACAM5, CEACAM6, CEACAM8, CHST11, CLCA2, CLCN3, CLDN4, COCH, COG5, COG7, COL15A1, COL4A2, COL5A2, CRISP3, CSDE1, CST7, CTSK, CUL4B, CXCL9, DDX3X, DGLUCY, DICER1,
DLX2, DMXL2, DNAJA1, DNAJB6, DNAJC2, DUSP10, DYRK1A, ECPAS, EEF2, EFNB2, EIF2S3, EIF4B, EIF4G3, EIF4H, EIF5A, EPHB2, FNBP1, FOXC1, FTO, FUS, GALC, GALNT1, GALNT7, GJA1, GLA,
GOLGA8H, GPR137B, GREB1, GRIA2, GZMA, GZMB, HLA-B, HMG20B, HMGCS2, HMOX1, HNRNPL, HSP90AA1, ID3, IDH1, IGLL1, IL2RG, IMPDH2, IRF1, IRS2, ITGA6, JAK1, JCHAIN, JUNB, KDM3A, KDM3B,
KIF1B, KLF2, KLF6, KLHL24, KLK10, KLK11, KLRK1, KTN1, KYNU, LAMA4, LEPR, LHFPL6, LIMA1, LRBA, LTF, MAP7, MARCKS, MARCKSL1, MARF1, MCL1, MED13L, MED24, MEF2C, MICAL3, MLPH,
MMP11, MMP8, MMRN1, MPHOSPH8, MSRB2, MSX1, MYB, MYH9, NCOA1, NFAT5, NKG7, NOTCH1, NPIPA1, NPIPB3, NRN1, NUDT9, OLFM4, OXA1L, PALLD, PAPOLA, PAWR, PAX5, PDGFD, PDZD8, PFKM,
PIP, PITRM1, PLA2G7, PLCG2, PNISR, PODXL, POLG2, POLR2J, POLR2J2, POU2AF1, POU4F1, PPP1R15A, PPP3CA, PRAME, PRF1, PRMT1, PRTN3, PTCH1, PTGER4, QPCT, R3HDM2, RAB8A, RABGAP1L, RAPGEF2, RASGRP1,
RBBP4, RELB, REPIN1, RHOB, RNF167, RPS5, RSRC2, RUNX3, S100P, SCGB1D2, SCGB2A1, SCUBE2, SEL1L3, SELE, SELL, SERINC5, SERPINB3, SERTAD2, SLC12A2, SLC16A6, SLC39A6, SMARCA5, SNCA, SNCAIP, SON,
SORBS2, SOX4, SPG11, SPTBN1, ST13, ST6GALNAC2, STX16, SVIL, SWAP70, TARBP1, TARP, TBC1D4, TCIM, TCN1, TFF1, TFF3, TPD52, TRAF5, TSPAN8, TTC3, TTC39A, TUBB2A, UBAP2, UPF3A, UPF3B,
VCL, VPS13B, VPS8, VWA8, VWF, WASHC4, WDR82, WSB2, XPO1, YME1L1, ZCCHC14, ZKSCAN1, ZNF146, ZNF638
